Gene list: Bosentan (hydrate)_HS-578T
Species: Homo sapiens
Database: Harmonizome dataset Tahoe Therapeutics Tahoe 100M Perturbation Atlas
Description: Bosentan (hydrate) perturbation in HS-578T cell line (Tahoe Therapeutics)
Set type: drug perturbation
Association: gene-drug perturbation associations by differential expression of gene following drug perturbation
Measurement: gene expression by RNA-seq

Increased expression (100):
ATP13A3 CXCL8 SERPINE1 GAPDH HSP90AB1 LDHA COL1A1 POSTN MYH9 NPM1 NAMPT ARRDC3 STC1 YWHAZ RASA2 COL1A2 YWHAQ ITGB1 UBC FTH1 SPAG9 ERRFI1 ITGA2 USP3 DPYSL3
PDIA3 ADAM17 ELL2 HSP90B1 SMAD3 CANX RLF EDIL3 PABPC1 VCAN ACTR3 PDIA6 PPFIBP1 LAMB1 APP SKIC3 ZNF292 ACSL3 MBOAT2 SQLE FXR1 CSF1 TFG ZNF148 HIF1A
RAD21 ENO1 ADAM9 HYCC1 ERO1A COG5 P4HA1 VAPA PTK2 STAT1 MAP4K4 RPL3 DLG1 KDM7A GSK3B GNAI3 DSTN UBR5 FAM168A DENND4C CCDC50 HSPA8 DHX15 SLC20A1 TNKS
INSIG2 SRSF4 CD2AP NCKAP1 FNBP1L ESYT2 PTPRJ NRIP1 SNX9 COL4A1 PTPN12 PLAUR CD59 AKT3 IL1B MSMO1 CLINT1 CAPZA2 IL6 CTNNA1 DOCK7 UACA IGFBP7 MTSS1 TMEM123

Decreased expression (100):
- NDRG1 (N-myc downstream regulated 1)
- MT2A (metallothionein 2A)
- COL5A1 (collagen type V alpha 1 chain)
- TIMP3 (TIMP metallopeptidase inhibitor 3)
- EXT1 (exostosin glycosyltransferase 1)
- CDH13 (cadherin 13)
- COL6A3 (collagen type VI alpha 3 chain)
- TGFBI (transforming growth factor beta induced)
- IER3 (immediate early response 3)
- CADM1 (cell adhesion molecule 1)
- NKAIN3 (sodium/potassium transporting ATPase interacting 3)
- KCNMA1 (potassium calcium-activated channel subfamily M alpha 1)
- FBN1 (fibrillin 1)
- RABGEF1 (RAB guanine nucleotide exchange factor 1)
- ZSWIM6 (zinc finger SWIM-type containing 6)
- RPL35A (ribosomal protein L35a)
- RBMS3 (RNA binding motif single stranded interacting protein 3)
- RPS19 (ribosomal protein S19)
- ADAMTS6 (ADAM metallopeptidase with thrombospondin type 1 motif 6)
- ANKHD1 (ankyrin repeat and KH domain containing 1)
- TMSB10 (thymosin beta 10)
- COL7A1 (collagen type VII alpha 1 chain)
- LOX (lysyl oxidase)
- SQSTM1 (sequestosome 1)
- RPS3 (ribosomal protein S3)
- TTC3 (tetratricopeptide repeat domain 3)
- GBE1 (1,4-alpha-glucan branching enzyme 1)
- RUNX1 (RUNX family transcription factor 1)
- JARID2 (jumonji and AT-rich interaction domain containing 2)
- EGFR (epidermal growth factor receptor)
- PDIA5 (protein disulfide isomerase family A member 5)
- RPS8 (ribosomal protein S8)
- IARS1 (isoleucyl-tRNA synthetase 1)
- GOLGB1 (golgin B1)
- ARF4 (ARF GTPase 4)
- VCL (vinculin)
- DST (dystonin)
- RPL37A (ribosomal protein L37a)
- IGFBP3 (insulin like growth factor binding protein 3)
- ABI3BP (ABI family member 3 binding protein)
- FGFR1 (fibroblast growth factor receptor 1)
- HSPA9 (heat shock protein family A (Hsp70) member 9)
- HM13 (histocompatibility minor 13)
- ATXN1 (ataxin 1)
- ASAP1 (ArfGAP with SH3 domain, ankyrin repeat and PH domain 1)
- PTPRG (protein tyrosine phosphatase receptor type G)
- TRIO (trio Rho guanine nucleotide exchange factor)
- COL6A2 (collagen type VI alpha 2 chain)
- RPLP2 (ribosomal protein lateral stalk subunit P2)
- FTL (ferritin light chain)
- AHNAK (AHNAK nucleoprotein)
- DOCK5 (dedicator of cytokinesis 5)
- SPDYA (speedy/RINGO cell cycle regulator family member A)
- VIM (vimentin)
- EGR1 (early growth response 1)
- UQCRB (ubiquinol-cytochrome c reductase binding protein)
- RPS12 (ribosomal protein S12)
- SEC31A (SEC31 homolog A, COPII component)
- CAVIN1 (caveolae associated protein 1)
- CDK13 (cyclin dependent kinase 13)
- MTDH (metadherin)
- PFKFB4 (6-phosphofructo-2-kinase/fructose-2,6-biphosphatase 4)
- TGFB1 (transforming growth factor beta 1)
- KDM4B (lysine demethylase 4B)
- RAB2A (RAB2A, member RAS oncogene family)
- HSPG2 (heparan sulfate proteoglycan 2)
- GFPT1 (glutamine--fructose-6-phosphate transaminase 1)
- ITPR2 (inositol 1,4,5-trisphosphate receptor type 2)
- CALD1 (caldesmon 1)
- NEDD4L (NEDD4 like E3 ubiquitin protein ligase)
- SON (SON DNA and RNA binding protein)
- CUX1 (cut like homeobox 1)
- REV3L (REV3 like, DNA directed polymerase zeta catalytic subunit)
- COL6A1 (collagen type VI alpha 1 chain)
- ZFPM2 (zinc finger protein, FOG family member 2)
- NABP1 (nucleic acid binding protein 1)
- DCBLD2 (discoidin, CUB and LCCL domain containing 2)
- FNIP1 (folliculin interacting protein 1)
- ITPR1 (inositol 1,4,5-trisphosphate receptor type 1)
- POLR2A (RNA polymerase II subunit A)
- UBR4 (ubiquitin protein ligase E3 component n-recognin 4)
- SRSF11 (serine and arginine rich splicing factor 11)
- LOXL2 (lysyl oxidase like 2)
- LMNA (lamin A/C)
- NEK10 (NIMA related kinase 10)
- SEC24D (SEC24 homolog D, COPII component)
- CTNND1 (catenin delta 1)
- AP3D1 (adaptor related protein complex 3 subunit delta 1)
- RRBP1 (ribosome binding protein 1)
- SEC24A (SEC24 homolog A, COPII component)
- RPL23 (ribosomal protein L23)
- RPS27A (ribosomal protein S27a)
- ACTN1 (actinin alpha 1)
- FLNA (filamin A)
- ACTG1 (actin gamma 1)
- RPL5 (ribosomal protein L5)
- GNAS (GNAS complex locus)
- PDLIM5 (PDZ and LIM domain 5)
- AGAP1 (ArfGAP with GTPase domain, ankyrin repeat and PH domain 1)
- EEF2 (eukaryotic translation elongation factor 2)
